Organism: Homo sapiens
Source: Enrichr library LINCS L1000 Chem Pert
Set type: genes differentially expressed after treatment with a drug or compound
Resource: https://clue.io/

Up-regulated or higher (63):
- ERLIN1 (ER lipid raft associated 1)
- BIRC2 (baculoviral IAP repeat containing 2)
- NPM3 (nucleophosmin/nucleoplasmin 3)
- DLEC1 (DLEC1 cilia and flagella associated protein)
- CLOCK (clock circadian regulator)
- KCNK1 (potassium two pore domain channel subfamily K member 1)
- ADCY9 (adenylate cyclase 9)
- ATP2B1 (ATPase plasma membrane Ca2+ transporting 1)
- CH25H (cholesterol 25-hydroxylase)
- DECR2 (2,4-dienoyl-CoA reductase 2)
- MAP2K2 (mitogen-activated protein kinase kinase 2)
- C11orf71 (chromosome 11 open reading frame 71)
- ETHE1 (ETHE1 persulfide dioxygenase)
- SNAP25 (synaptosome associated protein 25)
- CTSL (cathepsin L)
- ANKRD34C (ankyrin repeat domain 34C)
- CYB561 (cytochrome b561)
- EPHB2 (EPH receptor B2)
- MEIS3P1 (Meis homeobox 3 pseudogene 1)
- EPHX2 (epoxide hydrolase 2)
- DR1 (down-regulator of transcription 1)
- NBR1 (NBR1 autophagy cargo receptor)
- EPOR (erythropoietin receptor)
- TSNAXIP1 (translin associated factor X interacting protein 1)
- ESRRA (estrogen related receptor alpha)
- CEP97 (centrosomal protein 97)
- AK2 (adenylate kinase 2)
- AVP (arginine vasopressin)
- ZNF862 (zinc finger protein 862)
- PRKCQ (protein kinase C theta)
- FRAT2 (FRAT regulator of Wnt signaling pathway 2)
- BMP15 (bone morphogenetic protein 15)
- PRCP (prolylcarboxypeptidase)
- GM2A (ganglioside GM2 activator)
- FXYD3 (FXYD domain containing ion transport regulator 3)
- TLCD3A (TLC domain containing 3A)
- GMIP (GEM interacting protein)
- DENR (density regulated re-initiation and release factor)
- RAB3GAP2 (RAB3 GTPase activating non-catalytic protein subunit 2)
- CYP2A7 (cytochrome P450 family 2 subfamily A member 7)
- LINC03124 (long independently transcribed non-coding RNA 3124)
- FBXO9 (F-box protein 9)
- TRIM13 (tripartite motif containing 13)
- ATP4B (ATPase H+/K+ transporting subunit beta)
- CREM (cAMP responsive element modulator)
- BAP1 (BRCA1 associated deubiquitinase 1)
- CGREF1 (cell growth regulator with EF-hand domain 1)
- DNAJC16 (DnaJ heat shock protein family (Hsp40) member C16)
- NTRK2 (neurotrophic receptor tyrosine kinase 2)
- NCR3 (natural cytotoxicity triggering receptor 3)
- BET1 (Bet1 golgi vesicular membrane trafficking protein)
- MT1G (metallothionein 1G)
- TFDP2 (transcription factor Dp-2)
- INE1 (inactivation escape 1)
- HNRNPH2 (heterogeneous nuclear ribonucleoprotein H2)
- ITGB1 (integrin subunit beta 1)
- MTMR7 (myotubularin related protein 7)
- GOLPH3L (golgi phosphoprotein 3 like)
- GP9 (glycoprotein IX platelet)
- NPM1 (nucleophosmin 1)
- VWA7 (von Willebrand factor A domain containing 7)
- BRAF (B-Raf proto-oncogene, serine/threonine kinase)
- ARSD (arylsulfatase D)

Down-regulated or lower (142):
INHBA NR0B2 ITGA2B INPP5K TNFSF13 CREB3L1 PYGL IGHM TIMM9 HOOK1 NFATC3 CRB1 LDLRAP1 AQP1 ZNHIT3 MACF1 DTNB ITGB4 CACYBP IMPG2 GOLGA2 CAPZA2 FMO2 MEAK7 GAR1
EIF4B NR0B1 NSUN5P1 TADA3 ZNF79 DNAJC24 KRT84 ALDOB ABCA6 BCAT1 KCNMA1 MTCL1 CA4 WWOX NET1 AAK1 CLCNKB ATP2C1 DKC1 PON1 SLC25A4 IFNA14 PIH1D1 AKR7A3 ATP2B2
CSNK2A1 ATP6V1C1 ARPC2 CYP3A43 C6orf62 ZNF329 ZP2 B4GALT1 RBKS ZNF10 SPEN CPEB1 STX1A H2AC11 NRP1 KLHDC10 GABBR2 AIM2 YIPF1 ABCA5 ETF1 CA12 MAPKAPK2 MSX1 HUNK
ITGB3 PIK3C3 PPP1R7 KIDINS220 ITGA10 ZNF787 DCUN1D4 PAIP1 ALMS1 ZNF783 CD59 SESN1 APMAP ZPBP ZNHIT6 LPGAT1 PLP1 ALX3 FNDC3A HNRNPL BAHD1 IFNA2 APOBR CDC14B PEA15
GPATCH1 CRBN ZNHIT2 OPLAH NQO2 LHCGR ITSN1 HSPH1 DNAI2 HLA-DRA BSPRY GART NRIP3 ZNF839 PCM1 CD8B KDSR BMAL1 IL16 ZYX BMP2K NUMA1 SMNDC1 ZSCAN12 PPP1R13L
DICER1 RIMS2 GAPDH HDAC6 PPP1R12B YWHAE DNTTIP2 FPGS GNAT1 PLXNC1 ATF7IP2 ASPN MELK AOX1 ST6GAL1 KCNQ1 ZNF33B

Gene set: CPC006 WSUDLCL2 6H-tg101348-11.1
